Gene list: CSNK1G2 knockdown 96h A549
Species: Homo sapiens
Database: Enrichr library L1000 Kinase and GPCR Perturbations
Set type: genes differentially expressed after knockdown, knockout, mutation or overexpression of the named gene
Resource: https://clue.io/

Up-regulated or higher (300):
KDM6B, AVPR2, POM121L2, MAPK8IP2, TNFSF18, LOC100288594, RARG, ZBTB7C, ZXDC, NCOA1, SIGLEC8, ZNF613, ANO2, PRKCG, ARHGEF11, MYCNOS, TNNC1, SIRT4, BEST2, CDC14A, MAN1A2, GNAT1, MAP3K10, THAP3, PDE1C,
ZNF442, PDGFB, MC2R, HNF4A, SCAND2P, LRRC32, SLC38A7, MLL4, OXR1, ZNF556, PKNOX1, GPR68, EEA1, LOC729164, PRDM14, TRIM27, SLC22A7, SPRYD7, MAP3K11, CCL1, C19orf73, RNF185, CSF1, HIGD1B, SVIL,
COPA, CCR3, WIF1, PPARA, NRAP, CAMKV, GFOD2, GEMIN7, TNP2, NPR3, LTB4R2, PREB, KANK1, DGCR5, KRT83, DUX4L8, PTPRG, CHST5, H2AC4, TBC1D29P, CACNA1B, BOK, SAMD14, CACNB1, LRRC15,
CASP5, REM1, BRINP3, EPX, SMR3A, MORN1, FLJ20712, ZNF79, LARGE1, AQP1, CDK13, SHH, EDC3, CROCCP3, DNAH17, TMSB4Y, TBX5, LATS1, PCGF3, ZXDB, PDGFD, CHRNA4, CCDC88A, ANGPT2, MAP1A,
NR4A1, GPR32, ALPI, VAV2, TSPY1, CXCR5, DOP1A, CNGB1, LPCAT3, CALCR, PPP1R37, CACNA1S, GP6, CNOT4, ERC2-IT1, TAOK2, GBX2, HAND2, TTYH1, TRMU, CIDEA, H4C13, CCL11, MAU2, PKD2L2,
VGLL1, RLN2, ZNF711, TUB, TONSL, ERN1, ZNF444, ZBTB22, SSH3, MLLT3, VAC14, KRT8, SAA3P, FAM186A, NFYA, ASH1L, PDX1, RGS6, GRIK4, ADARB1, SYNC, MID2, MUC2, MAPK14, KCNJ5,
CDH8, LLPH, ALX3, HOXD12, LOC400084, C22orf46P, FEZF2, ITGAM, LZTS1, ESS2, LOC100130741, DRP2, KRT3, ZNF668, DOC2B, H4C2, JUNB, ATP7A, BAIAP2L2, TRIP11, KCNV1, CDIP1, LBX1, POU3F1, SRD5A3,
CPN2, HES2, CSF3, AGAP2, XIAP, GPLD1, ARSD, PCDHB6, KRTAP5-9, AKAP5, FLJ13224, COL6A1, LIN37, HTR2A, KCNK10, CASS4, SLC9A2, PARP6, OTUD7B, CAB39L, WBP4, SLC22A13, NR2E3, TSSK1B, CYB5B,
CHML, GPR25, ENTREP2, STXBP5L, SLC6A9, TFEC, RAB20, POLG, LEP, FERRY3, KLF8, ZNF614, GABRA3, GAS8-AS1, CAMK2B, EXT1, AMPD1, SCN3B, PAFAH2, HSD17B11, BTK, MKRN7P, JPH2, HR44, GFI1B,
RFPL1S, ARMCX4, CRYBB2, MTRF1, GDAP1, RBBP9, GPR137, TPO, LOXL3, F11R, FBXO22, CRYZL1, CASQ2, ANKRA2, NAGLU, CST4, OR2F1, TBR1, LCN1, GRM5, SLC12A4, RHO, POFUT2, CACNA1E, H4C8,
LOC100131532, OXCT2, TYMP, SOX13, ILRUN, SMG7-AS1, PPIAL4A, SPDEF, TXNRD2, PPP1R14D, RTF1, NIPAL2, SAMD4B, ZNF586, TRIM14, TAF1, INSRR, PROP1, EPS8L1, SSTR5, RUNX2, FBXW10B, CFAP74, H2BC21, CABP2,
PLXNB3, ITPKA, RPE65, MED25, PPIL2, IBSP, S100A1, CTAGE11P, SSTR3, NXPH3, APC2, HRH2, PACS1, DELE1, CBARP, PSORS1C1, GRK2, VRTN, GPR21, LOC57399, TRPM1, MYL2, OSBPL7, HHIPL2, MCCC2

Down-regulated or lower (300):
PNLIP, RNPS1, EMC1, FUZ, CCT7, RPL13A, TEAD4, RASSF7, MRPS34, UBOX5, SLK, MCM5, RPL19, CLCC1, TMX1, GRPEL1, PUF60, XPO4, TMEM222, TSPO2, PLAGL2, SF3A1, PLOD1, RRAGB, MSH6,
CENPA, CDK7, TIMM13, METAP1, RPL18, FGF2, EEF1A1, POLR3F, SVEP1, NPLOC4, TRAP1, BLOC1S1, IARS2, SIRT1, GEMIN6, CHAD, FLJ11710, KRABD4, TRAPPC2L, SPAG5, TUBA1B, CENPN, SYMPK, POLR1G, DDX54,
IFT122, SMAD2, EXOSC7, RAB3B, CMTM6, HGH1, AGFG2, STK39, ATP8A2, SPDL1, TSSC4, MVB12B, NISCH, LSM3, WAPL, MAP3K4, KPNA2, NKTR, FSHR, RALGAPB, ADAM19, ACTG1, PDCD2, HAUS5, GDF15,
RPL13, HNRNPL, LETM1, PSMD9, RPL8, DGKZ, CUZD1, RPL27, CD151, RPA1, ABCE1, SLC16A5, PRKCSH, ZNF217, AREL1, NAA16, LSM4, MAGOH, EML3, CSNK1G2, NCOA4, BIN3, PSMD12, RPIA, TUBA1C,
TXNRD1, ITGA10, RPS15, FXYD2, SOX30, FOXJ3, CADM4, S100A4, CNN2, SMC2, KAT5, FUS, USP7, TIAL1, BCL7C, GTSE1, NFE2L1, EIF5, IZUMO4, NOC3L, RPS19, GGT1, ARHGAP19, ARL6IP4, NUS1P3,
RPL36, DLGAP5, KIAA0586, ARFGAP2, BORCS6, CDC14B, GGA2, SET, PLA2G4A, COPS3, FUBP3, HIF1AN, PPRC1, GYS2, GPATCH3, RBM26, RAB22A, OR3A2, PSMB5, OGFOD2, ELAVL1, UBE2O, EMC7, CORO7, ATG16L1,
EXOSC9, SMAP1, GNL3, BLMH, SLC37A4, MPHOSPH9, CCT3, SACS, EMC8, TRAIP, ANP32A, PRMT1, SGPL1, TOLLIP, MYC, PPIA, WRAP53, GPN1, RFC2, CDC25A, ADAM20, SUV39H1, MEAF6, CD27, U2AF1,
DAP3, RABGGTB, FAM216A, P2RY10, NIT2, ATXN2, GNAS, RBP3, RNF220, POLR2L, METTL1, AGA, ATG101, RPN1, ATP6V0A4, TBCB, FASTKD2, MED16, TOR1AIP1, HEATR1, SLBP, DDX28, ATR, RPS3A, EFHD2,
ZNF783, PSMA3, SOD3, AURKA, GEMIN4, CENPF, VWA7, ATP6V0A2, SBNO1, NELFA, CUL2, PARD3, RRM1, PHF7, ZNF532, KIF14, RPS4X, HS3ST1, RPS10, TPT1, MED6, HRAS, REEP4, ANXA7, MORC4,
DEPDC1, SPG21, KDM3B, MYOC, COQ8A, TRAT1, UBC, EDNRB, TCP1, IFT52, RAB11FIP5, RRP15, ME1, HIPK3, MIF, ABCA3, KIF20B, ANP32B, HAGH, KCMF1, LRRC61, CHUK, HMMR, WDR1, RAB8A,
RGN, UTP20, PSAP, FANCI, RPL4, HSPA8, BUD31, H2AC14, RPS12, BRMS1, ZMYND8, FBXO11, CDC20, ADNP2, LOC399491, NPM3, MIS18A, RUFY2, POP7, CWF19L1, NCOA3, UBE4A, EXOSC2, RXYLT1, MIA3,
NCAPG2, PSG1, PLA2G3, BCOR, PIGQ, MALT1, B3GAT3, RPN2, TM9SF3, LOC388796, STIL, RBM14, POLR3D, BRF1, SETBP1, NRF1, ARHGEF1, RAB2A, NUP155, PAPOLA, MLEC, RPL32, MYO6, ASPM, CCT4
